# Decreased SARS-CoV-2 programmed ribosomal frameshifting (PRF) in HCT 116, Virus: SARS-CoV-2 (isolate USA-WA1/2020) 0.3 MOI

Organism: Homo sapiens
Source: BioGRID ORCS
Library: Brunello (human) (CRISPRn, knockout, Cas9)
Format: Pool, phenotype screen
Genes scored: 19112
Analysis: MaGeCK
Hit criterion: Score.1 (Log2FC) > 0.0 AND Score.2 (p-Value) < 0.01
Study: Rehfeld F (2023), PMID 36753415

A genome-wide screen was carried out using dual fluorescent reporters of SARS-CoV-2 frameshifting to identify human host factors that regulate  programmed ribosomal frameshifting (PRF) of SARS-CoV-2 .|The bottom hits are host genes whose loss of function decreased the efficiency of frameshifting, thereby representing positive regulators of SARS-CoV-2 PRF.

Hits (185):
- DOHH: Log2FC 4.73
- LTO1: Log2FC 3.86
- DHPS: Log2FC 3.2
- ABCE1: Log2FC 3.18
- YAE1: Log2FC 2.97
- ATXN10: Log2FC 2.83
- NHP2: Log2FC 2.19
- DENR: Log2FC 2.08
- RPLP2: Log2FC 1.95
- RPS25: Log2FC 1.83
- WDR26: Log2FC 1.78
- POLR1H (RNA polymerase I subunit H): Log2FC 1.62
- C19orf53: Log2FC 1.55
- YPEL5: Log2FC 1.55
- ACTL6A: Log2FC 1.5
- MRPS22: Log2FC 1.45
- PPAN: Log2FC 1.4
- COPS8: Log2FC 1.38
- HAUS4 (HAUS augmin like complex subunit 4): Log2FC 1.37
- NOP16: Log2FC 1.35
- GNL3: Log2FC 1.35
- NEDD1: Log2FC 1.32
- POP1: Log2FC 1.3
- IPO9: Log2FC 1.28
- HAGHL: Log2FC 1.28
- PSMD6: Log2FC 1.28
- TIMM13: Log2FC 1.26
- DNAJC13: Log2FC 1.26
- GTF2A2: Log2FC 1.25
- SCD: Log2FC 1.24
- OLFM2: Log2FC 1.24
- RAD51C (RAD51 paralog C): Log2FC 1.23
- MRPS11 (mitochondrial ribosomal protein S11): Log2FC 1.22
- CSTF3: Log2FC 1.22
- RNF139: Log2FC 1.2
- TCP1: Log2FC 1.2
- CRTC2: Log2FC 1.2
- RIPOR2: Log2FC 1.19
- PRSS46P: Log2FC 1.17
- P2RX2: Log2FC 1.17
- SGCA: Log2FC 1.16
- MMS19 (MMS19 cytosolic iron-sulfur assembly component): Log2FC 1.14
- REV3L: Log2FC 1.13
- PELP1: Log2FC 1.13
- UBE2D3: Log2FC 1.13
- POU2AF2: Log2FC 1.12
- DPAGT1: Log2FC 1.11
- TERF2 (telomeric repeat binding factor 2): Log2FC 1.1
- NBPF10: Log2FC 1.09
- KATNA1 (katanin catalytic subunit A1): Log2FC 1.09
- BBS4: Log2FC 1.09
- ANKRD46: Log2FC 1.09
- ILK: Log2FC 1.08
- OSTM1: Log2FC 1.07
- CHRD: Log2FC 1.07
- RBM3: Log2FC 1.07
- TAF1C (TATA-box binding protein associated factor, RNA polymerase I subunit C): Log2FC 1.07
- LCAT (lecithin-cholesterol acyltransferase): Log2FC 1.06
- NOP2: Log2FC 1.06
- GNG7: Log2FC 1.06
- CDK2: Log2FC 1.05
- ANP32E (acidic nuclear phosphoprotein 32 family member E): Log2FC 1.05
- PAK4 (p21 (RAC1) activated kinase 4): Log2FC 1.05
- MLLT3: Log2FC 1.04
- TANGO6: Log2FC 1.04
- DUT: Log2FC 1.04
- NOTO: Log2FC 1.04
- ANTXR1: Log2FC 1.03
- CDC50A: Log2FC 1.02
- WAC: Log2FC 0.995
- MDM2: Log2FC 0.986
- SLC22A25: Log2FC 0.98
- RPP38: Log2FC 0.975
- RNF224: Log2FC 0.974
- POT1: Log2FC 0.974
- SEPTIN4: Log2FC 0.968
- RAPSN: Log2FC 0.968
- TAF3: Log2FC 0.966
- TUFT1: Log2FC 0.965
- MGST2: Log2FC 0.963
- RYR1: Log2FC 0.956
- ENTPD3: Log2FC 0.95
- TMC1: Log2FC 0.939
- EIF4A2: Log2FC 0.938
- GAR1: Log2FC 0.933
- GJA1: Log2FC 0.933
- GLMP: Log2FC 0.931
- DDX3X: Log2FC 0.931
- KPNA4: Log2FC 0.93
- BLM (BLM RecQ like helicase): Log2FC 0.924
- ZNF507: Log2FC 0.917
- IL17RE (interleukin 17 receptor E): Log2FC 0.914
- IQGAP3: Log2FC 0.91
- TRMT1: Log2FC 0.906
- ORAI3: Log2FC 0.895
- RPP21: Log2FC 0.895
- TRH: Log2FC 0.895
- PLVAP: Log2FC 0.887
- WDR18: Log2FC 0.886
- BBIP1: Log2FC 0.885
- CHTF18: Log2FC 0.883
- BRSK2: Log2FC 0.881
- RPL19: Log2FC 0.876
- MCM2: Log2FC 0.867
- CARD6: Log2FC 0.867
- ZNF277: Log2FC 0.867
- PLSCR5: Log2FC 0.864
- CCNT2: Log2FC 0.863
- SETDB1: Log2FC 0.859
- CIP2A: Log2FC 0.853
- XAGE1B: Log2FC 0.848
- TAS2R19: Log2FC 0.844
- RPL29: Log2FC 0.839
- SLC30A10: Log2FC 0.836
- ATG4C: Log2FC 0.823
- ZNF362: Log2FC 0.821
- RBM19 (RNA binding motif protein 19): Log2FC 0.82
- WNK1: Log2FC 0.818
- BMX: Log2FC 0.818
- ZNF43 (zinc finger protein 43): Log2FC 0.809
- G2E3: Log2FC 0.808
- ITGA10: Log2FC 0.802
- SLC30A2: Log2FC 0.794
- SIRPB2: Log2FC 0.793
- BSN: Log2FC 0.789
- MED18: Log2FC 0.782
- NOPCHAP1: Log2FC 0.778
- GLYCTK: Log2FC 0.772
- ZNF740: Log2FC 0.769
- SUGCT: Log2FC 0.769
- ZMYM2: Log2FC 0.765
- PRELID2: Log2FC 0.765
- PCDHB7: Log2FC 0.76
- SUPT5H: Log2FC 0.754
- WDR54: Log2FC 0.749
- RIPPLY3: Log2FC 0.747
- USP17L3: Log2FC 0.746
- EIF3I: Log2FC 0.742
- SPAG17: Log2FC 0.74
- ATF6: Log2FC 0.736
- TRIM26: Log2FC 0.725
- ZSCAN10: Log2FC 0.724
- PALM2AKAP2: Log2FC 0.723
- SF3B2: Log2FC 0.71
- OTOG: Log2FC 0.701
- TAF13 (TATA-box binding protein associated factor 13): Log2FC 0.7
- PRKACG: Log2FC 0.68
- CDHR5: Log2FC 0.676
- RPS14: Log2FC 0.67
- PELO: Log2FC 0.668
- ZNF771: Log2FC 0.665
- NME2: Log2FC 0.66
- TTC21A: Log2FC 0.658
- C12orf71: Log2FC 0.653
- ACADL: Log2FC 0.648
- C4orf17 (chromosome 4 open reading frame 17): Log2FC 0.645
- CLLU1: Log2FC 0.638
- TRAF6: Log2FC 0.635
- TXNRD1: Log2FC 0.634
- ZHX1: Log2FC 0.632
- TF: Log2FC 0.628
- UROD: Log2FC 0.617
- LIX1L: Log2FC 0.614
- SRRT: Log2FC 0.607
- CNOT1: Log2FC 0.607
- NANS: Log2FC 0.605
- OR52M1: Log2FC 0.586
- EPDR1: Log2FC 0.58
- ZNG1A: Log2FC 0.548
- AGAP5: Log2FC 0.54
- CACYBP: Log2FC 0.509
- PGLYRP4: Log2FC 0.484
- DTWD1: Log2FC 0.454
- URI1: Log2FC 0.425
- DNAJB9: Log2FC 0.425
- DDR2: Log2FC 0.422
- RSL1D1: Log2FC 0.402
- MX2: Log2FC 0.396
- PRDM7: Log2FC 0.377
- TTI1: Log2FC 0.36
- UBTF: Log2FC 0.358
- PBXIP1: Log2FC 0.256
- AURKB: Log2FC 0.223
- GPM6B: Log2FC 0.219
- SIRAL2 (SIR2 antiphage like 2): Log2FC 0.174

Cells: HCT 116 (Colorectal Cancer Cell Line)
Setup: Virus Exposure, 10 Days, Virus: SARS-CoV-2 (isolate USA-WA1/2020) 0.3 MOI
Phenotype: Viral programmed ribosomal frameshifting (PRF)
